Gene list: Markers Of Central Gray Substance Of Midbrain In Mesencephalon PMID22996553
Species: Homo sapiens
Database: Enrichr library HDSigDB Human 2021
Study: PMID:22996553
Set type: gene signatures collected for Huntington's disease research
Resource: https://www.hdinhd.org/

Genes (27):
ADCYAP1 BAIAP3 BARHL2 CDH9 COCH COL25A1 DGKK DLEC1 FNDC9 GALR1 GPR68 HTR2C MYH7 NEUROD1 NGB NPY NTS OTP PENK RBP4 RPRML SHOX2 SLC30A3 SRD5A2 TAC1
TAC3 TFAP2B
